Organism: Homo sapiens
Source: CM4AI KOLF21J CRISPRi Gene Perturbation Atlas, Harmonizome

Up-regulated genes (208):
UGT2B7 PPP3CA ZNF660-ZNF197 GATA2 CIB4 FBXO16 CLRN2 SERTM2 TICRR CALML6 SPMAP1 CLEC18A C8G TMEM119 VSX2 GBP3 F9 TPTE SMIM17 GOLGA8N CA6 CYP26C1 URAD WDR54 HCRTR2
CERKL HRG SPP2 SMIM23 B4GALNT1 CCDC107 TMPRSS13 ITGAE RBM24 CD8B2 TUBB8B PLAC1 PDIA2 TMEM236 COPZ2 DDX19A BRAF NANOS3 LINGO3 PVRIG NEUROD1 OXER1 ARR3 ASB11 IL1R2
ROPN1B GLP2R DRD5 GALNTL5 DUSP28 MYLK2 ICAM4 CYP2A6 RHO MARVELD1 SLC47A2 MEOX1 FIBIN OR2A1 SERTAD2 SEC11A NOX1 GATA3 PGA5 ROPN1 DAND5 RNF39 DNAJC22 H4C14 ABHD15
MFAP5 RAB41 AWAT2 PIK3R6 ZBTB17 ATG12 SMIM19 FBXL8 SAMD11 TSPAN19 CHIT1 LHX8 PCDHA7 GPR78 ARSH KCNQ2 SERPINB10 SLC45A2 SMIM11 CIMAP1D JAML MSI2 NR5A1 CDKN2A SPDYE9
LCN1 ABCA6 RPL18 OR2A7 CRACDL OR51M1 LMX1A ZNF639 GJD4 CTXN2 CD5 ARL6IP1 TMIGD1 PRSS55 TPSD1 FOLR2 NPIPB15 NYX LENEP CD274 LCN9 ZNF33B ASPA CXCR2 OR2A25
CTXND1 C2orf78 SMCO1 SLC30A4 RTF2 NFE2 TFAP2A MUC17 TCN1 FAM240A COX7A1 DNASE1L2 PHOSPHO1 FLRT3 SPRY4 TGFBR2 STING1 AKR1C2 IGFL3 CLCA1 CCDC42 SLC26A4 CFAP141 GFRAL MBTPS1
ARMS2 A1CF ATP2B3 PPP1R27 ARGFX GAB3 ENTHD1 HMGB4 SLC22A8 TPT1 NUP98 NIM1K GML MAPK11 KCNU1 DKK1 UNC93A MIA ABCC3 LOXL4 IHH C5orf46 STPG3 C1QBP PGBDF
TXNDC2 APOBEC3G FOXS1 ACRBP SMIM34 CST7 TFR2 DMRTC1 RAX PMPCA DMBX1 LRRC3 ETV2 DNAH5 TMEM107 VCPKMT MX1 ATP5ME CCR4 KDSR CLIP2 GOLGA8H ASB12 TDRD9 KANK2
HCN2 CIMIP4 KCNK3 ALG2 C1QTNF8 BIVM TMPRSS4 GOLGA7

Silenced gene: ZNF843
